Genistein-20 mg/kg in Corn Oil-Rat-Liver-0.25d
Rattus norvegicus, Enrichr library DrugMatrix

Set type: genes differentially expressed in rat or human cells and tissues after a compound
Resource: https://ntp.niehs.nih.gov/drugmatrix/

Up-regulated or higher (334):
Ube2b, Zfc3h1, Cdh1, LOC100910973, Cyp4f6, Sorbs1, Apoa2, Cxhxorf38, Canx, Comt, Vrk3, Scarb1, Mrps12, Rtl8a, Psme1, Timm23, Sigmar1, Ndufa5, Dhtkd1, Cldn3, Cela1, Minpp1, Snrpel1, Tmed10, Nedd8,
Hsd17b2, Polr2g, Urod, Ctsh, Maob, Hmgcs1, Psph, Tubb4b, Tram1, Mrpl17, Slc38a3, Cib1, Arf5, Bola1, Gk, Btf3, Ppif, Pdia4, Hprt1, Slc66a2, Cops9, Fbxo9, Pgrmc2, Naxe, Pgcka1,
Pkp2, Nit2, Serpina3n, Mbl1, Fh, Tprg1l, Bzw1, C1qbp, Clec4f, Txndc15, Txndc12, Camk1, Cyp1a2, Cyp3a18, Cnn3, Yme1l1, Avpr1a, Tmed9, Bud31, Mrpl28, Eif2s1, Psma6, Nsa2, Cpn1, Atp5po,
Rnaset2, Gtf2b, Vps29, Sult1e1, Slc22a1, Rab11a, Pgrmc1, Sptbn1, C18h18orf32, Rps5, Urah, Abca8a, Magt1, Sec11a, Gda, Rnf139, Ttll7, Apcs, Fkbp1a, Hmgn1, Acta2, Dpp4, Hp, Sult2a1, Hspb8,
Stt3b, Atp5pb, Sdc2, Itih3, Plpp3, Secisbp2l, Kdelr2, Ctsc, Otc, Cd302, Asgr1, Polr2f, Tmbim6, Ndufb11, Sypl1, Fam111a, Pfkfb1, C8b, Nme1, Myd88, Cpq, Carhsp1, Eif2s2, Ces1c, Atp5mc1,
Cyb5a, Gstm1, Prdx2, Dsp, Dus1l, Hacd2, Mrpl11, Paxx, Timm8a1, Slc27a2, Ccl6, Psmb9, Il6st, Psmb10, C4bpa, Fahd2a, Fbl, Lamtor2, Tbce, Ap2m1, Serpina3m, Fkbp11, Rnls, Ephx1, Ldhal1,
Orm1, Stmn1, Akr1c14, Sccpdh, Acadm, Nfe2l2, Furin, St3gal6, S100a9, Nr0b2, Hnrnpa1, Dpagt1, Nfib, Apoc1, Hsd17b6, Sub1, C4bpb, Dynll1, Slc22a7, Iah1, Pigr, Yipf5, Ltap1, Hbp1, Cyp17a1,
Pdpk1, Slc40a1, Cd63, Cr1l, Lsr, Serpina10, Mgmt, Akr7a3, Proc, Ccdc47, Ubxn6, RGD1309362, Itpa, Il1rap, Aadac, Fabp1, Eef2, Acadl, Nedd4, Rpl23, LOC498277, Plekhf1, Unc50, Ube2r2, Acp2,
Selenow, Cdc50a, Psma5, Spp2, Wfdc2, Atp2b1, Aif1, LOC685548, Gjb1, Mrfap1, Slc25a20, Ifngr1, Uox, Psmd4, Nqo1, Psmb3, Fcgrt, Rpsa, Cyp2c6, Aifm1, Ubl3, Txn1, Ppp1cc, Sdf4, Snx2,
Mal2, Pttg1ip, Eif5b-ps1, Rps17, Tsku, Lamtor4, Slc16a1, Rps8, Mmp14, C1h11orf58, Ephx2, Sod1, Chmp5, Psmd12, Slc25a3, Cfl1, Ssr2, RGD1564906, Bcap31, Babam2, Atp5mc2, Tspan12, Adi1, Gadd45gip1, Idi1,
Polg2, Mrpl45, C9, Sdcbp, Reln, Timm13, Alad, Larp4b, Ndufb10, Atp1b1, Pdia3, Cfi, Macroh2a1, Gck, Dctpp1, Apoa1, Cox5a, Emc3, Calm2, Ndufa3, Cstb, Acads, Ugt2b15, Adtrp, Sec11c,
Klf9, Golga7, Cyp2c22, Shmt2, Stradb, Fabp7, Rps20, Sparc, Kynu, Anapc11, Bex3, Cdc42, Vdac3, Tmem97, Mtarc2, F5, Rheb, Cdo1, Nlrp6, Rps11, Crym, Tmem50a, Sdf2l1, Yipf1, Atp6v1h,
Atp6ap2, Pgam1, Slco1a1, Psmc1, Rps6, Havcr1, Osbpl9, Myh9, Abcb10, Grpel1, Sult1b1, Slc25a33, Tmed2, Slc3a2, Rbm10, Rab29, Zeb1, Npm1, Ccdc80, Arl8b, Vtn, Enpep, Mterf4, Prdx4, Rcl1,
Enpp2, Nmt1, Jtb, Plg, Pbld1, SULT1C1, Uqcrh, Selenof, Acsl1

Down-regulated or lower (266):
Popdc2, Fetub, Gamt, Pld2, Slpi, Ehhadh, Serpina3c, Acox2, Map2k5, Adipor2, Herpud1, Mrps7, Rbbp7, Mbd3, Icam1, Sert1, Acly, C2, Fads1, Swi5, Cdv3l1, Isg20l1, Khk, Tpt1, Hnrnpm,
Rpl10, Psmb7, Bri3, LOC679725, Rai14, Tat, Grhpr, Hspb3, Gys2, Sult1a1, Katnbl1, Pccb, Kat2b, Faap24, Pmvk, Tns1, Bckdhb, Rmnd5a, Dpys, Atp5f1a, Selenbp1, Cnppd1, Zfhx4, Reep6, Rarres2,
Fmo1, Prpsap2, Copb2, Cox7b, Hrg, Aadat, Degs1, Slc10a1, Pon2, Glod5, Tnf, Pts, Pfdn5, G0s2, Ppm1f, Smpdl3a, Mrpl18, Hpn, Pgap6, Adora3, Mpc1, Pxmp4, Gnb1, Msrb1, Pck1,
Msmo1, Banf1, Dusp2, As3mt, Mmp2, Uqcrc2, Psma1, Serpind1, Use1, Depp1, Psmd2, Wsb2, Pyroxd2, Slc38a2, Hspa8, Mrps5, Ugdh, Cyp51, Ca3, Hspa5, Ldha, Asic3, Baat, Rpl12, Nr1h4,
Akr1d1, Akap4, Slc25a30, Gls2, Slc25a25, Oxa1l, Tpsb2, Spon2, Gsta2, Aox1, Perp, Nme2, Snw1, Abtb2, Mgat3, Cpt1a, Pon1, Ces1e, Rnase4, Nptxr, Mtarc1, Rida, Lage3, Azgp1, Pklr,
Cxcl12, Ndufs2, Tgoln2, Numb, Prkd3, Adra2b, Serping1, Tmem150a, Pcsk7, Phb2, Kank1, Ppp1r3c, Gc, Adhfe1, Tacr1, Rbp1, Stac3, Cpb2, Eif5, Srrm2, Atp5mc3, Bkgd, Abcb11, Med1, Pabir1,
Rrp7a, Tbca, Tmem14c, Slc22a18, Ndufb7, Churc1, Hnrnpk, Tmem205, Prodh2, UGT1A6, Pkd2, Selenop, Dmgdh, Papss1, Atp5f1c, Alb, Mif, Scn4a, Acox1, Nrep, Smad5, Adprs, Ndufv2, Nlgn2, Rps15,
Hmga2, Ip6k1, Uso1, Ndufs7, P4hb, Gnmt, Pecr, Tmem176a, Ftcd, Dhrs1, Cmpk1, Tmem248, Pah, Wdr12, Mfsd2a, Tmub1, Rps19, Cyp2e1, Ibsp, Ghdc, Glyatl2, Ntmt1, Ppp4r3a, Immt, Slc39a4,
Park7, Cp, Acsl4, Tardbp, Gldc, Lcat, Kcna2, Eci3, Prodh1, Lman1, Mgst1, Hao2, Hibadh, Rad23b, Cth, Isca2, Spcs3, Rpl32, Hhex, Peli1, Capn15, Rack1, Rpl6, Ddc, Dgat2,
Gbe1, Fasn, G6pc1, Crot, Ang, Apoa5, Aldh3a2, Rpl39, Sars1, Prph, Vps51, Dapk1, Serpini2, Etfb, Shfl, Trnt1, Tst, Puf60, Pxmp2, Gfm1, Mag, Nupr1, Chst10, Smpd1, Ifrd1,
Slc6a18, Mrps33, LOC120101643, Aldh6a1, Txnip, Acaa2, Cideb, Hadh, Sdhb, Ndufb5, Inhbe, C3, Kmt2b, Scp2, C1qc, Os9
